Organism: Homo sapiens
Source: Harmonizome dataset CM4AI KOLF21J CRISPRi Gene Perturbation Atlas
Set type: gene perturbation
Association: gene-gene perturbation associations by differential expression of gene A following perturbation of gene B
Measurement: gene expression by RNA-seq

Increased expression (275):
PPP2R5B, BTN3A1, PDE6A, NYAP1, SLC6A3, CARD14, FGD2, SLC26A6, SCN2A, CD1D, TMEM120A, DMGDH, PGAM2, CTHRC1, ZNF287, ZNF285, CRYAB, RBM34, ACOT6, OR2A5, OR2A1, CPED1, NKX3-1, KRTDAP, MEP1B,
ZNF517, PIGC, ZNF584, GJA4, UPK3A, ADAMTS15, WNT3A, SPESP1, ARHGEF15, ZNF554, NLRP10, PER2, KIAA2012, EHBP1L1, CRX, F2, CCDC33, GNG11, MISP, C1R, MMP26, ZNF182, MYOM2, MYOM1, ZNF816,
IQCJ, P4HA2, DUSP19, GHRL, ABCF3, NINJ2, CEP295NL, ASB18, ADH1A, GYPB, NUGGC, KDM6B, MDH1B, SLC61A1, FAM234B, GOLGA6L7, ARC, PCDHGA9, HPS6, OPRM1, BEND5, GPX2, LTB4R2, C1orf74, CLDN18,
ALX3, SPI1, CARMIL2, EPOP, H2AC13, TBC1D3I, MAP2K5-DT, CRIPTO3, CIMAP3, SHLD3, PABIR3, TENT5D, CFAP161, H4C2, RNF227, TAFA3, KASH5, SPACA9, OTUD1, KCNQ1, FOXN4, CGREF1, ATP12A, FCGR2A, C3orf80,
ZSWIM3, FOSL2, ZBTB12, CCDC13, LTBP3, C5orf58, PCDHB16, OAS3, LRFN1, REC114, LZTS3, ABHD11, MASP1, ASB2, WNT16, RAB37, KCND3, VSIG1, LAMA4, ANKRA2, CNTN5, BEST4, NOXA1, PNPLA5, PABPC1L2A,
MLLT6, CHD5, PTGDR, WFDC9, KDM4D, ARG1, PAGE4, CCDC27, CCDC22, C2CD4D, C2CD4B, GEM, TECPR1, LRRN3, GPKOW, SOD3, CDHR4, TBC1D10B, ZNF470, CNBD2, DOC2A, MEMO1, DCAF12L2, RPA4, MYF5,
CTF1, IBA57, RFX5, SYNM, ZFPL1, S100A14, MROH7, NANOGP8, LY6G6D, LDLRAD2, C1orf105, PAQR9, SRCIN1, ASXL3, MEIS2, FAM151A, SP140L, SLC17A6, NICN1, NPM2, CCDC178, CDH22, HSD11B1, SLC45A1, PDZRN4,
KLK13, C20orf144, HLA-DQB1, ABCB4, RWDD2A, CYP3A5, KBTBD3, SCUBE2, PDCD1LG2, GDPD5, SPHKAP, GCNT7, ENDOD1, OTX1, AOC1, RPH3A, IL17C, SPTB, GJB7, ZNF404, CHRNB3, GPR171, GSTT2, KIF12, NLRP1,
ZNF619, ZNF774, VPREB3, PSD4, VIPR1, NLRP12, CNTN2, RTP1, SSPN, CSNK2A3, AHSG, LGALS4, CACNA2D4, CD8B, BCAS1, ADGRF3, JCHAIN, RASSF5, TSACC, DPYSL4, A1CF, SP8, HMX3, ZNF319, COL12A1,
ANXA3, CHP2, SNTA1, WIPF1, PPFIA4, TMEM135, CCDC82, LRRC4C, DNAJB4, NMNAT1, ST6GALNAC4, SEMA4A, FAM3A, NEIL1, FZD8, SLC39A14, ZNF787, ZNF699, SEC14L5, SPTLC1, SEC14L2, IST1, RPUSD3, METTL1, PPP1R1C,
SCUBE3, KAT2A, KLHL26, UPK3BL1, NECAB1, CD163L1, LIPT1, CHD9NB, BAALC, ANTXR2, MANBAL, HSD17B7, ABI1, FAM114A1, EIF4E, MTR, RBMX2, GTF2A2, WNK1, PPP1R3F, MDN1, CEP162, PDCD4, EDEM1, LARP4

Decreased expression (134):
HARBI1, GPATCH11, HLA-DMA, NPHP3, ENPP2, LACTB, TPRN, ABHD5, PIGH, PDGFRA, PIGQ, ZNHIT2, ACRV1, RAB40B, BCL6B, PRIMA1, TRO, ZNF316, TEN1, LFNG, SSH3, OLFML2B, SLCO6A1, PMFBP1, MRM1,
RBP5, GSTM3, PNMA2, LTB4R, RP2, ALG10, ERV3-1, MOSPD3, NCDN, DCX, GPHA2, LAT, RAPGEF3, N4BP2L1, FBF1, MRGPRF, SELENOP, MAP1A, PDE11A, TMEM255B, ZNF837, EOLA2, INSYN2B, GSDMB, ZNF226,
FANCE, MXRA7, CLGN, ZNF548, TMEM232, CAMTA2, MFSD2B, HSD17B2, ID2, RAB38, NEURL1, IL15, LPIN1, PLEKHF1, TIGD4, PIGS, IL17RB, ZNF345, SIRT7, G6PC3, ARFGAP1, POLR1H, GPLD1, KIAA2013, ING4,
FEZF1, NMD3, DCP1A, ANKRD33B, PRICKLE1, PDLIM4, NOA1, MACC1, TRAPPC3, FHDC1, KIFAP3, HENMT1, POMT1, MEGF10, SLC41A1, SHISA2, NKX1-2, TRMT5, GCAT, MLLT1, ITPKC, FTSJ3, CLIP2, PLEKHB2, MAP2K7,
TIGAR, SOBP, YEATS2, LAMC1, CC2D2A, CASC3, EIF4A3, NCOA3, TBC1D32, DIMT1, TMEM161A, POLL, KIF2A, GCNT2, ADCY3, PTPN13, OGFOD3, MPI, TNK2, ZDHHC23, CCNI, DNAJC16, TOX, MIS12, ARHGEF18,
HEPH, F11R, ACYP2, SNX18, FOXK2, UQCC5, QTMAN, DIP2A, PRIM2

Gene set: RPP40
ribonuclease P/MRP 40kDa subunit.  (NCBI Entrez Gene Database, 10799)
